BA-98-JJ31_0.1uM
Homo sapiens, Harmonizome dataset NIBR DRUG-seq U2OS MoA Box Gene Expression Profiles

Dose=0.1uM, Quinine (Novartis, 3034034)

Link: https://pubchem.ncbi.nlm.nih.gov/compound/3034034
Set type: drug perturbation
Association: gene-drug perturbation associations by differential expression of gene following drug perturbation
Measurement: gene expression by RNA-seq

Increased expression (2):
- RRM2 (ribonucleotide reductase regulatory subunit M2)
- BATF (basic leucine zipper ATF-like transcription factor)
